Gene set: AZD-7648_NCI-H1792
Species: Homo sapiens
Database: Harmonizome dataset Tahoe Therapeutics Tahoe 100M Perturbation Atlas
Description: AZD-7648 perturbation in NCI-H1792 cell line (Tahoe Therapeutics)
Set type: drug perturbation
Association: gene-drug perturbation associations by differential expression of gene following drug perturbation
Measurement: gene expression by RNA-seq

Increased expression (100):
AKAP12, GPRC5A, SMAD3, HIVEP2, ABTB2, MT2A, NDRG1, CD44, MYC, PCBP2, APLP2, LOC102724023, RPS6, RPS3, NAV2, MYO10, FAM107B, MYH9, TAPBP, ITGA2, DCBLD2, SERPINE1, RPS12, FNDC3B, GAPDH,
HSP90AB1, LDHA, SIPA1L1, PLOD2, RUNX1, ANGPTL4, TBC1D8, B2M, TIPARP, EIF4G2, ZSWIM6, HSP90AA1, AADAC, PPP1R15A, ECE1, MAP4K4, SOD2, RPS8, NPM1, HSPA8, PABPC1, IL1R1, ALCAM, BHLHE40, RPL4,
NHS, SHB, TGM2, RPL36, RPS17, TFPI, EEF1G, CDCP1, BRD2, NEDD4L, SOX9, VEGFA, SFTPA2, BIRC3, GLS2, NTN4, HNRNPA1, RFFL, RPL37A, LOXL2, IFI44L, ATP2B1, INTS6, RPL18, BNIP3,
PPFIBP1, BNIP3L, FOSB, TNNC1, SRRM2, RPS19, CORO1C, CTDSP2, MAST4, EPS8, GALNT1, RPL32, GATA6, IFI44, MSN, HIVEP3, CRIM1, RPS2, KIAA1217, NFE2L2, RPL5, GFPT2, ATXN1, SLC4A7, VIM

Decreased expression (100):
- FN1 (fibronectin 1)
- PDE4D (phosphodiesterase 4D)
- NAMPT (nicotinamide phosphoribosyltransferase)
- CDH13 (cadherin 13)
- CD55 (CD55 molecule (Cromer blood group))
- CAMK1D (calcium/calmodulin dependent protein kinase ID)
- PTPN12 (protein tyrosine phosphatase non-receptor type 12)
- DPYD (dihydropyrimidine dehydrogenase)
- NRG1 (neuregulin 1)
- HSPA5 (heat shock protein family A (Hsp70) member 5)
- USP34 (ubiquitin specific peptidase 34)
- TFPI2 (tissue factor pathway inhibitor 2)
- PSD3 (pleckstrin and Sec7 domain containing 3)
- IGFBP3 (insulin like growth factor binding protein 3)
- OSMR (oncostatin M receptor)
- MTSS1 (MTSS I-BAR domain containing 1)
- ZMYND8 (zinc finger MYND-type containing 8)
- AGAP1 (ArfGAP with GTPase domain, ankyrin repeat and PH domain 1)
- ITPR1 (inositol 1,4,5-trisphosphate receptor type 1)
- CYP1B1 (cytochrome P450 family 1 subfamily B member 1)
- SDK1 (sidekick cell adhesion molecule 1)
- APBB2 (amyloid beta precursor protein binding family B member 2)
- ABCA1 (ATP binding cassette subfamily A member 1)
- NPC1 (NPC intracellular cholesterol transporter 1)
- LMAN1 (lectin, mannose binding 1)
- RABGEF1 (RAB guanine nucleotide exchange factor 1)
- LRRFIP1 (LRR binding FLII interacting protein 1)
- RAB1A (RAB1A, member RAS oncogene family)
- ETV6 (ETS variant transcription factor 6)
- ZEB2 (zinc finger E-box binding homeobox 2)
- SCD (stearoyl-CoA desaturase)
- SERPINE2 (serpin family E member 2)
- CXCL8 (C-X-C motif chemokine ligand 8)
- MEF2A (myocyte enhancer factor 2A)
- GFPT1 (glutamine--fructose-6-phosphate transaminase 1)
- HSP90B1 (heat shock protein 90 beta family member 1)
- SEC31A (SEC31 homolog A, COPII component)
- STC1 (stanniocalcin 1)
- TMEM165 (transmembrane protein 165)
- TAS2R14 (taste 2 receptor member 14)
- LOX (lysyl oxidase)
- RBPJ (recombination signal binding protein for immunoglobulin kappa J region)
- ENOSF1 (enolase superfamily member 1)
- TMTC1 (transmembrane O-mannosyltransferase targeting cadherins 1)
- ERO1A (endoplasmic reticulum oxidoreductase 1 alpha)
- CSGALNACT1 (chondroitin sulfate N-acetylgalactosaminyltransferase 1)
- RASSF8 (Ras association domain family member 8)
- MECOM (MDS1 and EVI1 complex locus)
- ADAMTS6 (ADAM metallopeptidase with thrombospondin type 1 motif 6)
- P4HB (prolyl 4-hydroxylase subunit beta)
- HMGA2 (high mobility group AT-hook 2)
- DNER (delta/notch like EGF repeat containing)
- AOPEP (aminopeptidase O (putative))
- TRPC4AP (transient receptor potential cation channel subfamily C member 4 associated protein)
- CLMP (CXADR like cell adhesion molecule)
- BMPR2 (bone morphogenetic protein receptor type 2)
- ANK3 (ankyrin 3)
- RAP1B (RAP1B, member of RAS oncogene family)
- TRIO (trio Rho guanine nucleotide exchange factor)
- IQGAP1 (IQ motif containing GTPase activating protein 1)
- MRPS6 (mitochondrial ribosomal protein S6)
- TPT1 (tumor protein, translationally-controlled 1)
- TPST1 (tyrosylprotein sulfotransferase 1)
- DENND4A (DENN domain containing 4A)
- PYGL (glycogen phosphorylase L)
- FBXO11 (F-box protein 11)
- SOS2 (SOS Ras/Rho guanine nucleotide exchange factor 2)
- GNB1 (G protein subunit beta 1)
- ARHGAP5 (Rho GTPase activating protein 5)
- RICTOR (RPTOR independent companion of MTOR complex 2)
- TMSB10 (thymosin beta 10)
- DNAJC1 (DnaJ heat shock protein family (Hsp40) member C1)
- KDM3A (lysine demethylase 3A)
- KDM2A (lysine demethylase 2A)
- LRRC8C (leucine rich repeat containing 8 VRAC subunit C)
- PTGS2 (prostaglandin-endoperoxide synthase 2)
- S100A6 (S100 calcium binding protein A6)
- WSB1 (WD repeat and SOCS box containing 1)
- OXR1 (oxidation resistance 1)
- RUNX2 (RUNX family transcription factor 2)
- ITGB3 (integrin subunit beta 3)
- GNAS (GNAS complex locus)
- ABCA6 (ATP binding cassette subfamily A member 6)
- CLIC4 (CLIC family member 4)
- PGK1 (phosphoglycerate kinase 1)
- SRGAP1 (SLIT-ROBO Rho GTPase activating protein 1)
- HM13 (histocompatibility minor 13)
- NF1 (neurofibromin 1)
- RBM39 (RNA binding motif protein 39)
- NPAS2 (neuronal PAS domain protein 2)
- ZNF609 (zinc finger protein 609)
- RAI14 (retinoic acid induced 14)
- DIAPH2 (diaphanous related formin 2)
- FAM20C (FAM20C golgi associated secretory pathway kinase)
- PTGIS (prostaglandin I2 synthase)
- NUMB (NUMB endocytic adaptor protein)
- TMEM131 (transmembrane protein 131)
- CP (ceruloplasmin)
- CALU (calumenin)
- PRRX1 (paired related homeobox 1)
